# CPC001 VCAP 6H-mmpx-10.0

Organism: Homo sapiens
Source: Enrichr library LINCS L1000 Chem Pert
Set type: genes differentially expressed after treatment with a drug or compound
Resource: https://clue.io/

Up-regulated or higher (5):
- ELF5 (E74 like ETS transcription factor 5)
- RB1 (RB transcriptional corepressor 1)
- TBC1D1 (TBC1 domain family member 1)
- ZWILCH (zwilch kinetochore protein)
- ZWINT (ZW10 interacting kinetochore protein)

Down-regulated or lower (16):
- SLC37A4 (solute carrier family 37 member 4)
- ATP2B2 (ATPase plasma membrane Ca2+ transporting 2)
- FGA (fibrinogen alpha chain)
- TMCO1 (transmembrane and coiled-coil domains 1)
- CD84 (CD84 molecule)
- GATA3 (GATA binding protein 3)
- RAB11B (RAB11B, member RAS oncogene family)
- FN1 (fibronectin 1)
- FMO2 (flavin containing dimethylaniline monoxygenase 2)
- DDX3X (DEAD-box helicase 3 X-linked)
- RACK1 (receptor for activated C kinase 1)
- FXYD5 (FXYD domain containing ion transport regulator 5)
- ADGRB3 (adhesion G protein-coupled receptor B3)
- CALM1 (calmodulin 1)
- BCAT1 (branched chain amino acid transaminase 1)
- CEP83 (centrosomal protein 83)
